Gene set: URB2
Species: Homo sapiens
Database: Harmonizome dataset LINCS L1000 CMAP CRISPR Knockout Consensus Signatures
Description: URB2 ribosome biogenesis 2 homolog (S. cerevisiae).  (NCBI Entrez Gene Database, 9816)
Link: https://ncbi.nlm.nih.gov/gene/9816
Set type: gene perturbation
Association: gene-gene associations by differential expression of gene A following perturbation of gene B
Measurement: gene expression by L1000 assay

Increased expression (249):
TM9SF3, DEGS1, AKR7A2, CYP1B1, SIDT2, AKR7A3, TIMM22, SPOCK1, TRIM8, NIBAN1, RTN1, CST3, PRKAR2B, PLD3, NMU, CAMK2N1, ANXA4, NVL, NR2F2, RNF167, ADAM9, STK39, SFXN3, LGALS1, FASN,
SLC44A4, NKX3-1, IL7R, KCND3, ACSL1, CCL5, CHN2, SLC25A11, NPY, TIMM9, DNAJA3, SPON2, FBLN1, RPS4Y1, AGR2, FCGR2B, NEFH, PIEZO1, CRYM, CD4, GNG10, SYNGR3, GALNT11, C1R, LYZ,
FTH1, GDF15, ARHGAP29, AMIGO2, TXNDC9, TSPAN4, PHTF2, ECI2, PRKCZ, TIMP1, PPP3CA, APOD, SEMA4C, RNASE6, GNPTAB, CAMKK2, TM7SF2, DCN, ABCA2, ABHD2, POLR1D, KLK3, MAOA, NUPR1, NFATC3,
TMC5, ZBTB18, BASP1, TXNIP, OSBPL8, SERPINF1, RGS10, QSOX1, CADM1, TGFB1, MRPS28, SERPINB6, MRPS2, ZNF217, PHF20, GLB1L2, C1orf115, NRGN, WFDC1, MAZ, NBL1, LST1, SFTPA2, SPCS3, CPVL,
SPAG16, PDGFC, RAMP1, H2AC25, EI24, KLK2, ARHGAP6, CNNM3, IQCE, CFB, TTC38, LPGAT1, NUCKS1, LTBP2, DCXR, HOXC10, TPSAB1, NUP210, CXCL14, TRPM4, IFI6, SLC3A1, PLXNB2, EMP3, CYP51A1,
FBXO28, MSMB, IQSEC1, PNKP, TATDN2, DGKZ, AGRN, ENC1, PRKACB, SLC7A8, RERE, WDR13, KAT2B, TGM2, PLEKHA5, ALDH4A1, CD2, FXYD2, DOCK4, SORBS3, LPCAT1, PDPK1, CRISPLD2, THOC7, TMSB15A,
FAAH, CTSH, ACP3, NADK, RNASE1, ATP6V0A1, R3HDM2, PLA2G7, PRSS8, DRAM1, ZCCHC24, DVL1, AMD1, PPP1R3C, KIAA0513, BLNK, HOXC6, CCR5, ALOX15B, GANAB, RLIG1, TSPYL1, JADE2, ITGAV, LSM5,
BANK1, RPL36, ELOVL6, CCL19, IGFBP2, EEF1A2, MCOLN1, CCR2, YTHDF2, SRPX, CDC42EP3, IDH2, TBC1D9, ESRP2, FGR, SEMA3C, APPBP2, TOR3A, BCL2L1, EIF5A, CREBL2, FCER1A, TJP2, ACP5, NXN,
SEPHS2, P4HB, LMNA, FGL2, MAP3K5, FGFR3, NR2F1, PRKCSH, PRPF40A, DPYSL2, FKBP1B, CMPK1, CLGN, NME3, LAMP5, ENG, PTPA, HDAC9, ERI2, RAB13, PMEPA1, MAN1C1, UROD, RWDD1, PHLDA2,
GSTT2, CD300A, SNHG32, IGF1, MMP7, BBLN, MYBL1, TAPBP, IFIT5, MEPCE, ALCAM, MTCL1, ATP6V0E2, CENPU, DDAH1, PPP2R3C, NAPA, PDLIM2, TADA3, DPP4, NCAPD3, SFTPC, SDC4, PID1

Decreased expression (248):
DNMT3A BTG3 CXCL8 CA2 ZDHHC6 CRABP2 KRT14 POSTN SPRR3 CEACAM1 RGCC MAGEA3 ID3 PNN ITGA6 AKR1B10 CD200 XIC ATF3 LY6D FABP5 KRT13 KRT5 SLC2A3 MCM2
HSP90AA1 GPM6B JMJD6 BBOX1 CLCA4 HACD3 PXDN TM4SF1 PRTN3 SLC2A5 PDE4B PLP1 SERPINB2 CRYAB ID2 DHRS2 KRT15 MSX1 FOLR1 S100A9 ABLIM1 DDX21 FABP4 EMP1 POLG2
ID4 KLF6 FCGBP SELENOT IVNS1ABP ADAM10 HSPD1 SLPI ASPH TPM4 SPRY2 BEX4 PI3 TFDP1 POU4F1 TRAM1 ELANE SGCE ANXA3 RSRC2 DSG3 CLDND1 MPO CXADR ANO10
SCGB1D2 APOA1 SPRR1B ME2 IFNGR1 CHMP2B F2RL1 ITM2C PFKFB3 NR4A2 MAGEA4 E2F5 NOLC1 CD69 EDNRB BMP2 RCAN1 SF3B1 S100A7 CHD7 ZFAND5 SERPINB1 CPE DSC2 EDN3
KRT17 TMPRSS11E CASK LHFPL2 PMAIP1 MAGEA12 CSRP2 MRPL18 DZIP1 EIF5 GAB2 DNAJA1 UGT2B28 ARHGDIB TGIF1 SOX17 POLR2K SCGB2A1 HAS2 HNRNPDL SRSF1 GABRE AKR1C3 YWHAZ IL1B
CTSZ DOK5 ADD3 RBMS1 MYO1B TENT5A ZNF207 ASAP1 NKTR SIRT3 ANXA1 TNC ACKR3 RBM34 NCK1 BCAT1 HSPA9 SRSF5 PPFIA1 PUF60 PPP4R3A CEACAM6 UBR5 B3GNT2 FABP7
SERPINB4 CBX1 PLSCR1 RHCG MXI1 FN1 MS4A3 NFYA NRCAM WIPI1 PELI1 SON TMEM230 HPGD MLLT10 KRT6A SERPINB5 PGAM1 DCHS1 SULF1 KRT16 ZNF165 ANGPT2 FNDC3B RAB1A
ABHD17B CNN3 ATP1B3 SELENOP TRMT11 SNHG14 ZNF195 TPBG TPK1 TANK SOX10 BPNT2 UGT2B17 IDI1 H3-3B EML4 S100A12 TMEM47 FGB THBD ELOC GPX7 TMEFF1 PTH2R SPRR2B
PNISR ZNF706 WAC CREBZF AUTS2 ZNF22 KPNA2 RBM39 CKS2 GBP2 RBM25 MAL TP53I3 ANXA2P2 PTTG1IP TCP1 DPP8 CDA CXCL5 ARL14 TMEM135 SEMA6A IFRD2 CSTA DUSP2
CTTN AIM2 GPC3 KRT81 CRISP3 MEX3C GSTA1 TGFBR2 IGLL1 PCBP1 CCND2 SGK1 SPTBN1 RBBP4 REEP5 SERPINB3 NFKBIA MYO5C TSPAN3 ST3GAL6 HNRNPAB HBEGF TASOR2
